# Human CD4+Tlyphocytes 72 years vs 81 years GSE62373 aging:171

Organism: Homo sapiens
Source: Enrichr library Aging Perturbations from GEO
Set type: genes differentially expressed between older and younger samples
Resource: http://www.ncbi.nlm.nih.gov/geo/

Up-regulated or higher (227):
AARS1, ABCC3, ACER3, ACP5, ACTB, ACTG1, AMY1C, ANP32B, ANPEP, ANTXR2, ANXA2, ANXA5, APBB1IP, ARAP3, ARHGEF35, ASGR1, ATIC, ATP5F1EP2, ATP6V0A1, ATP6V1B2, ATP6V1F, BCKDK, BRI3, BRSK1, CAP1,
CAPZA2, CBR3, CC2D2B, CCR7, CD14, CDC37, CEBPB, CERS5, CLEC5A, CMTM8, COL7A1, COX4I1, COX7C, CRIP1, CRIP2, CSNK2B, CTNNAL1, CTSB, CTSL, CUBN, CXCL8, CXCR4, CYP1B1, CYSLTR1, DDIT3,
DENND5A, DOCK10, DUSP3, EEF1A1, EGR1, EGR2, EMP1, EMP3, ENO1, EPHB6, EZR, F5, FAU, FCGBP, FCGRT, FCN1, FLVCR2, FPR3, FTL, GAS2L3, GK, GNPDA1, GPAT3, GPX4, GSTM1,
GSTM2, GSTO1, GSTT1, H3-3A, H4C3, HAVCR2, HDAC1, HEXB, HLA-DRB1, HMOX1, HNRNPUL2, HSD17B14, HTRA1, IFI30, IFNGR2, IL10RB, ITGAV, JAML, KHSRP, KLF17, KRT1, KRTCAP2, LAMC3, LAPTM4B, LGALS2,
LIAT1, LIF, LILRA2, LILRA3, LTA4H, LY96, MAP7D1, MAPKAPK3, MARCO, MAT2A, MCEMP1, MMP9, MNDA, MSN, MT1A, MT1F, MT1X, MT2A, MTG1, MYB, MYL6, NCF2, NCOA4, NDUFA1, NDUFB2,
NEDD8, NHSL3, NINJ2, NMB, NOG, NPC2, NUDT3, NUMB, OAF, OLR1, OR9Q1, PCSK1N, PDLIM7, PEA15, PECAM1, PEX6, PGAP6, PHLDB1, PIK3R5, PLEK2, PPP1R15A, PRAG1, PRKCA, PRKD1, PSAP,
RALA, RGCC, RHOG, RIPOR1, RN7SK, RN7SL1, RNASEK, RNF144A, RNF181, RPL11, RPL12, RPL13AP3, RPL18, RPL18A, RPL24, RPL27A, RPL30, RPL35A, RPL36AL, RPL38, RPL39, RPS10, RPS11, RPS12, RPS13,
RPS16, RPS2, RPS25, RPS26, RPS27, RPS29, RPS3, RPS6, RPS9, S100A10, S100A11, S100A6, SERPINE2, SERTAD1, SGPL1, SH3BGRL3, SLC11A1, SLC25A37, SLC31A2, SLC4A2, SMC1A, SNHG5, SNORD33, SQSTM1, SRF,
SRP14, STAC3, STX3, SYT3, TAGLN2, TGFBI, TM6SF1, TMBIM4, TMEM258, TMSB10, TMSB4X, TOMM7, TPT1, TRAV20, TRIB1, TRIB3, TSHZ2, TYROBP, UBA52, VIM, VPS37C, YWHAB, ZFP14, ZFP36, ZNF439,
ZNF467, ZNF649

Down-regulated or lower (373):
NFS1, FOXJ1, CD8A, ARAP2, RPS4Y2, SLA, PLCD1, CDK5R1, PIK3CG, GALM, STOM, PSMA3, MIX23, LIPA, STX8, APOBEC3A, CBX4, SAMD3, SUCLG2, HIVEP2, PRKCB, DLGAP2, ATOSA, FAHD2B, SNAP47,
RNF113A, IRF8, HLA-DPB1, CD69, SLC15A4, APOBEC3G, PNMA8A, PPFIBP2, CASP5, MX1, KRT73, KLRB1, ADAP1, HSPA1B, BAK1, CKAP2, NFXL1, PRF1, CEBPD, NMRK1, ODC1, ADA, CXCR3, RSAD2, TAB2,
RNASEH2B, SLC2A1, ZNF83, ATF7IP2, NUCB2, SH2D1A, ST3GAL5, AGPAT4, PROK2, LAX1, AK3, IL2RB, NAA60, LANCL1, APOBEC3B, IER3IP1, NSMF, HENMT1, IL18R1, HSD17B8, ELOVL5, ABI3, GRAP2, SLC46A2, SLAMF7,
ITGA4, TIMM10, POLR1F, CFDP1, LY6E, KDM3A, BBLN, GJB2, PPP1R16B, GIMAP2, CITED2, ZBTB11, HNRNPC, HERC6, HLA-C, RNGTT, CTAG2, HSPA1A, ACSL1, SPON1, HERC5, CLIC3, ADORA2A, SLC2A8, ITGAL,
AGA, AUTS2, BLVRA, SIDT1, SHPK, CADM1, IFNG, CLEC2B, KRT72, CREBZF, FGFBP2, YEATS4, CLIC5, PRR5L, ZBTB44, ADGRG1, COMMD2, CD226, RIN2, MSANTD3, ATP13A1, LYAR, GPR137B, PPIA, UQCRC2,
IL32, PYHIN1, OASL, LMOD3, PELO, PIM2, GBP1P1, NUCKS1, IFIT2, DOCK8, SKAP1, GZMH, TRMT61B, CALHM1, MYC, CCL5, HMGB2, IFIT1, ADI1, SARS2, MINDY3, TNFSF10, CENPK, SBDS, GNLY,
CD300A, ARHGAP9, PIK3AP1, ITGAE, ITM2C, PDHX, GALNT3, SAP30, ZNF766, MIAT, DNAJB1, PTGER2, HNRNPL, RBM43, GZMA, FGFR1OP2, PARP9, TNFSF8, MNAT1, ZBP1, REL, CXorf58, HELZ2, EIF2AK2, HLA-H,
APOBEC3F, LINC00339, PLCB2, MATK, KLRG1, ACAP1, C2orf69, IDO1, RSRP1, TAF1D, HSPA6, PERP, FASLG, PTGDS, IL6, SLC27A3, HLA-DRB5, HMGB1, MBNL2, RNF166, ADHFE1, RASA2, MYOM2, DHX38, HLA-G,
S1PR5, NBL1, CX3CR1, AKR1C3, IFIT3, EID3, STAMBPL1, SRSF11, DRAM1, MAP3K8, NKG7, IFI44L, PGAP3, ADGRG5, WDR26, GZMK, GGA2, TTC38, RRN3, RPL7, PAFAH2, PTGER4, NUDCD2, NCALD, POLR1E,
IL1R1, RAB34, ESM1, FEZ1, GALNT4, ZNF140, SH3YL1, MPC2, TUBA4A, IFI44, DEFA3, CIRSR, BST2, VAMP2, GBP5, RPL23A, ACOD1, TRIM22, TGFBR3, FAM8A1, IL18RAP, KLRF1, EVC2, INTS8, SOCS3,
CD80, SNRNP27, GOLGB1, EPSTI1, ID2, IGFBP3, MBP, TCEAL2, B3GALT2, PTMA, CCZ1B, MRPL1, DEFA1, C18ORF21, DPP4, UGCG, CXCR6, PTPN4, NAA50, ME1, SMARCE1, DYRK2, CDC7, BCL6, SFSWAP,
CTSW, ADRB2, BORA, ZNF600, NOP58, CST7, SOX13, RPS4Y1, S100A9, ANP32A, EFHD2, LRRC14, SNORA32, SYAP1, SNW1, DUSP5, IKZF1, IDI1, ANKRA2, THEMIS, NR4A2, TNFSF13B, DNAJC15, ABCB1, CTSC,
MGAT4A, PTPRCAP, ZKSCAN2, EEF1G, MIS18BP1, IMMT, PMF1, RHOB, MFF, GZMB, ELOVL4, DCXR, RANBP9, OAS3, TESC, RTP4, ZNF91, GCHFR, CDC42SE1, XAF1, CDC42SE2, PLEKHG3, GPR65, TACO1, PRORP,
FHIP2A, ORAI1, GYG1, SYNM, HNRNPLL, CSNK1G2, UFSP2, ST13, TP53INP1, CHST15, ARMC1, KCNJ2, SYTL3, RIOK2, KLRD1, DUSP2, SEC11C, PAXX, HOPX, SETBP1, DEFA1B, IFI6, UBE3B, EOMES, RTKN2,
CCL20, SH2D2A, CRYZ, TARP, ZSWIM5, MORN3, OFD1, GPATCH8, LPP, EPHA4, RSRC2, APOBEC3H, XAB2, APMAP, GK2, SNORA25, SIGIRR, LINC00968, ISG15, DRC9, RGS2, DDX60, ZNF683

Study: GSE62373
